Organism: Homo sapiens
Source: Harmonizome dataset CM4AI KOLF21J CRISPRi Gene Perturbation Atlas
Set type: gene perturbation
Association: gene-gene perturbation associations by differential expression of gene A following perturbation of gene B
Measurement: gene expression by RNA-seq

Increased expression (236):
GYPB, SPINK14, WNT16, HBM, FAM216B, IL2RB, AVP, PRDM12, CAPS, LRRIQ4, KCNE1, KCNE4, C19orf67, FLI1, FAM107A, RNF183, PCDH8, GNAT3, C1orf146, OR2AJ1, GSTT2, ASB4, ACSL1, OXER1, SOX30,
STMN4, GABRG1, PSMA8, THEM5, CLCNKB, MUC20, NEUROD4, MS4A10, SPRR2F, SLC2A2, DDX53, RNASE9, CEACAM5, MEIG1, CEACAM8, ANXA2R, OR6B1, LCP2, RGS21, RHOXF2, OAS2, OAS1, OOSP1, SLC22A16, VCX3A,
WEE2, TMPRSS11A, C1orf87, TRIM63, GOLGA6L4, CDKN2C, EXOC3L4, C1QL2, SLAMF7, AWAT1, TFEC, LRIT3, ACSL5, LRRC73, PDE6C, LRRD1, LRRC14B, ADTRP, OR2AG2, WT1, BMP8A, ARHGAP36, LILRB3, SIGLEC9, LTF,
TBX18, UPB1, C1orf53, IGFL3, ENTHD1, WNT9B, SPINK7, TEX13A, UGT1A8, MOV10L1, TUBB8, MLC1, ADAM7, CATIP, FBXO40, KLK5, TAFA3, SVOP, KCNV1, H2BC3, CFAP97D1, LRRK2, CCN5, CCN6, SPATS1,
F2RL2, SELP, TRIM50, VSIR, APBB1IP, CCDC185, VWA7, DMRT1, SIGLEC15, MYMK, GPRC6A, LAMB4, EXOC1L, CCDC70, SMPD1, TEX26, SMIM47, GOLGA8M, BHMT, C17orf114, POU4F2, SPAAR, CTSE, SLC38A3, SLC25A34,
MYADML2, SRARP, TSPAN19, NAT2, ART4, TCEA3, SCGB1A1, TBPL2, MCHR1, HP, APOH, GBP2, LRRC46, KCNK9, KRTAP5-10, ZNF679, CXCL13, CYP2C19, GPBAR1, RNF222, GH1, VTCN1, CARD9, ANKRD33, FZD9,
MAPK11, ERICH3, PAMR1, AQP9, AQP6, ELFN2, CXCR6, OR10R2, AQP7, PRPH, CYP2A6, FAM163A, EMX2, MAMDC4, ACCSL, GBP6, CD164L2, NAPG, FANCI, TIMM21, YIPF4, SCN5A, ARID2, EVL, EFCAB10,
NUP88, CCDC138, ABL2, ACOT7, ANGPT2, ENO1, AFDN, RPF2, LAMA2, CCZ1, FRK, TMEM101, PTX3, ARHGAP4, MFAP3L, VBP1, ZNF16, ZNF276, SLAIN2, PLS3, SULT1C4, ACOT8, LAIR1, EMC7, NFKB2,
ZNF449, NCS1, LDHA, LRRC9, SNRPD2, CLOCK, NFKBID, PSMG3, SLC9B1, EBF3, BATF2, PEBP4, MNMIP1, MMP19, CD1D, HLA-G, PTCHD1, ECE2, NPC2, RPS8, PPP1R10, HELB, P4HA2, DHX30, TMCC2,
POFUT3, COX20, HERPUD1, PARM1, RPS28, FXR2, TM4SF18, BLOC1S5, RASGRF2, CCDC73, DYNC2I1

Decreased expression (100):
- GABRB1 (gamma-aminobutyric acid type A receptor subunit beta1)
- ELMOD1 (ELMO domain containing 1)
- NODAL (nodal growth differentiation factor)
- HYPK (huntingtin interacting protein K)
- SLCO1B1 (solute carrier organic anion transporter family member 1B1)
- LRP2BP (LRP2 binding protein)
- AKR1C1 (aldo-keto reductase family 1 member C1)
- ALK (ALK receptor tyrosine kinase)
- ADRA2B (adrenoceptor alpha 2B)
- BRSK1 (BR serine/threonine kinase 1)
- C1QL1 (complement C1q like 1)
- GJA4 (gap junction protein alpha 4)
- SPEGNB (SPEG neighbor)
- RNASEL (ribonuclease L)
- LOC122539214 (Zinc finger protein LOC122539214)
- TWIST1 (twist family bHLH transcription factor 1)
- CHP2 (calcineurin like EF-hand protein 2)
- MUSK (muscle associated receptor tyrosine kinase)
- FRS3 (fibroblast growth factor receptor substrate 3)
- LGSN (lengsin, lens protein with glutamine synthetase domain)
- CRH (corticotropin releasing hormone)
- SLC26A9 (solute carrier family 26 member 9)
- ERN2 (endoplasmic reticulum to nucleus signaling 2)
- MRPL53 (mitochondrial ribosomal protein L53)
- SLC16A6 (solute carrier family 16 member 6)
- SLC35D3 (solute carrier family 35 member D3)
- ALPK2 (alpha kinase 2)
- SLC39A4 (solute carrier family 39 member 4)
- CA9 (carbonic anhydrase 9)
- TMEM238L (transmembrane protein 238 like)
- CYP2C18 (cytochrome P450 family 2 subfamily C member 18)
- IGSF6 (immunoglobulin superfamily member 6)
- AMN (amnion associated transmembrane protein)
- SLC6A12 (solute carrier family 6 member 12)
- TPPP2 (tubulin polymerization promoting protein family member 2)
- IFI35 (interferon induced protein 35)
- AMIGO1 (adhesion molecule with Ig like domain 1)
- CD200R1 (CD200 receptor 1)
- ANKRD63 (ankyrin repeat domain 63)
- ZNF541 (zinc finger protein 541)
- SIX5 (SIX homeobox 5)
- NADK (NAD kinase)
- TNFRSF13C (TNF receptor superfamily member 13C)
- METTL14 (methyltransferase 14, N6-adenosine-methyltransferase non-catalytic subunit)
- HPCA (hippocalcin)
- AP1G1 (adaptor related protein complex 1 subunit gamma 1)
- LRRC20 (leucine rich repeat containing 20)
- GPHN (gephyrin)
- CCM2L (CCM2 like scaffold protein)
- WBP2NL (WBP2 N-terminal like)
- TTYH2 (tweety family member 2)
- SYBU (syntabulin)
- MGAT2 (alpha-1,6-mannosyl-glycoprotein 2-beta-N-acetylglucosaminyltransferase)
- NXNL2 (nucleoredoxin like 2)
- C4orf46 (chromosome 4 open reading frame 46)
- ZNF384 (zinc finger protein 384)
- FBRSL1 (fibrosin like 1)
- MYSM1 (Myb like, SWIRM and MPN domains 1)
- IWS1 (interacts with SUPT6H, CTD assembly factor 1)
- LIN7B (lin-7 cell polarity scaffold B)
- LOXHD1 (lipoxygenase homology PLAT domains 1)
- TLR5 (toll like receptor 5)
- PIGA (phosphatidylinositol glycan anchor biosynthesis class A)
- S100A11 (S100 calcium binding protein A11)
- EIF3C (eukaryotic translation initiation factor 3 subunit C)
- SFI1 (SFI1 centrin binding protein)
- ESD (esterase D)
- PGRMC1 (progesterone receptor membrane component 1)
- TRAF4 (TNF receptor associated factor 4)
- CPXM1 (carboxypeptidase X, M14 family member 1)
- ZFP36 (ZFP36 zinc finger CCCH-type)
- ANGPT1 (angiopoietin 1)
- PCDHB3 (protocadherin beta 3)
- CTHRC1 (collagen triple helix repeat containing 1)
- SEMA4D (semaphorin 4D)
- ANP32E (acidic nuclear phosphoprotein 32 family member E)
- BRMS1 (BRMS1 transcriptional repressor and anoikis regulator)
- CHD1 (chromodomain helicase DNA binding protein 1)
- GTPBP8 (GTP binding protein 8)
- FAABTP (fatty acid amide binding transmembrane protein)
- HSD17B6 (hydroxysteroid 17-beta dehydrogenase 6)
- EBPL (EBP like)
- DNAL4 (dynein axonemal light chain 4)
- PLK3 (polo like kinase 3)
- LAT (linker for activation of T cells)
- TP53TG5 (TP53 target 5)
- DENND4C (DENN domain containing 4C)
- RBX1 (ring-box 1)
- PITPNM2 (phosphatidylinositol transfer protein membrane associated 2)
- TGFA (transforming growth factor alpha)
- EXOSC8 (exosome component 8)
- CMYA5 (cardiomyopathy associated 5)
- TRIM59 (tripartite motif containing 59)
- ALKBH8 (alkB homolog 8, tRNA methyltransferase)
- CDCA7 (cell division cycle associated 7)
- ITGA4 (integrin subunit alpha 4)
- MEX3A (mex-3 RNA binding family member A)
- DNAJC10 (DnaJ heat shock protein family (Hsp40) member C10)
- KRT19 (keratin 19)
- ZNF655 (zinc finger protein 655)

Set: LRIG2
leucine-rich repeats and immunoglobulin-like domains 2.  (NCBI Entrez Gene Database, 9860)
